LJP005 MCF7 3H-geldanamycin-10
Homo sapiens, Enrichr library LINCS L1000 Chem Pert

Set type: genes differentially expressed after treatment with a drug or compound
Resource: https://clue.io/

Up-regulated or higher (54):
ANXA6, ASNS, BHLHE40, BPGM, C6orf62, CALD1, CDC42BPA, CDC42EP4, CHAC1, CXCL13, DDIT4, DNAJB1, DNAJB9, DNAJC10, DST, DUSP2, FAM3C, FKBP14, GABRP, GARRE1, GSTA4, HMGCS1, HMOX1, HSPA1A, HSPA6,
IFRD1, IGFBP2, IGHA1, IL2RB, JUN, KRT1, LDLR, LOC100505650, LTF, MSX1, NFATC3, NFIL3, PAN2, PAWR, PDIA5, RHOB, SELENOP, SERPINH1, SFN, SNAP25, SYT1, TBL1X, TRAC, TRIB2, TRIB3,
TSC22D3, TUBB2A, VEGFA, XIST

Down-regulated or lower (45):
- COL11A1 (collagen type XI alpha 1 chain)
- STOM (stomatin)
- EIF5A (eukaryotic translation initiation factor 5A)
- HMGCS2 (3-hydroxy-3-methylglutaryl-CoA synthase 2)
- PLA2G2A (phospholipase A2 group IIA)
- CD200 (CD200 molecule)
- DTX4 (deltex E3 ubiquitin ligase 4)
- BID (BH3 interacting domain death agonist)
- UGT2B28 (UDP glucuronosyltransferase family 2 member B28)
- HEXB (hexosaminidase subunit beta)
- DEPTOR (DEP domain containing MTOR interacting protein)
- IFRD2 (interferon related developmental regulator 2)
- BEX4 (brain expressed X-linked 4)
- FST (follistatin)
- THBS1 (thrombospondin 1)
- SPP1 (secreted phosphoprotein 1)
- LCN2 (lipocalin 2)
- RPS4Y1 (ribosomal protein S4 Y-linked 1)
- PRKAR2B (protein kinase cAMP-dependent type II regulatory subunit beta)
- PTGS1 (prostaglandin-endoperoxide synthase 1)
- GPX2 (glutathione peroxidase 2)
- LYZ (lysozyme)
- GREM1 (gremlin 1, DAN family BMP antagonist)
- H4C3 (H4 clustered histone 3)
- MMP3 (matrix metallopeptidase 3)
- IL7R (interleukin 7 receptor)
- ADRB2 (adrenoceptor beta 2)
- CPE (carboxypeptidase E)
- PCP4 (Purkinje cell protein 4)
- TFPI2 (tissue factor pathway inhibitor 2)
- EREG (epiregulin)
- TF (transferrin)
- ALCAM (activated leukocyte cell adhesion molecule)
- SFRP1 (secreted frizzled related protein 1)
- SCUBE2 (signal peptide, CUB domain and EGF like domain containing 2)
- WTAP (WT1 associated protein)
- SORL1 (sortilin related receptor 1)
- AKR1C1 (aldo-keto reductase family 1 member C1)
- ADGRG6 (adhesion G protein-coupled receptor G6)
- AKR1C2 (aldo-keto reductase family 1 member C2)
- PTGIS (prostaglandin I2 synthase)
- PPIF (peptidylprolyl isomerase F)
- GSTM3 (glutathione S-transferase mu 3)
- FHL1 (four and a half LIM domains 1)
- THBS2 (thrombospondin 2)
